# BRD-K91820608

Organism: Homo sapiens
Source: Harmonizome dataset LINCS L1000 CMAP Chemical Perturbation Consensus Signatures
Set type: small molecule perturbation
Association: gene-small molecule associations by differential expression of gene following small molecule perturbation
Measurement: gene expression by L1000 assay

Increased expression (219):
AGL ZNF395 PSMD5 LDB2 ATP5ME PCGF3 NLRP3 TSC22D2 ATP11B CHN2 LILRA2 ADGRE2 RNF128 TZMP1 VIP ASPN SNX7 GPR22 FPR2 DYSF RUSC2 RNF44 PITX2 P2RX1 HIC2
PTPRN JUP KBTBD11 UBE2G1 CBX7 DUSP22 ERBB4 TSPAN2 PTPRD MYOM2 IFFO1 NOP10 CLPX UTF1 CENPBD2P PYGM ADGRB3 ZMYM2 KAT6B SCAI MPHOSPH8 PADI4 APOBEC2 UNC5B JUNB
AQP9 KCNA3 KCNJ2 PAN2 STK38L LY6H PID1 SMG1 PRG2 SLC18A1 GATA6 SMTN SLC8A2 DPM3 HEPH PPP4R3B SVIL PPP2R2A MRPS22 HTRA1 MTUS2 MGAT4C CHRM3 PIN4 SLC12A6
PDLIM3 OR3A1 PLBD1 JAKMIP2 MYBPC2 PLN YARS2 GREM1 PPP1R11 LZTR1 AUNIP FAIM ZNF235 MAST2 VPS13A PEX5L PPP1R10 CLC UQCR11 ABCC9 THY1 KCNJ8 SNAP29 DLG2 PDS5B
SLC28A3 IDS PRUNE2 PLSCR4 CA4 EGR1 MOG PER2 TNFAIP6 EMILIN1 FABP6 CUL3 ZNF74 KCNH2 SPARC NUDT11 DHDDS ADGRE3 TMEM11 SPRYD7 SLC3A1 CPEB3 DACT1 GABRA1 HOXA4
NDUFB3 NUMB IL1RN TREM1 MTMR9 PAIP2B NR1H2 KLHL9 KLF7 CSF3R L1TD1 RPP14 VNN2 THPO CACNA1C SLC12A2 GRPEL1 AOAH UBR2 MAP2K4 STARD5 BRCA2 CDK14 BHMT SLC38A2
ATF1 MAN1A2 DUSP26 TRHDE TAC3 NOL11 RNF122 FXN RASGRP2 NDST3 GABRA5 LSM7 MAK16 SMYD3 SUPT4H1 VPREB1 CYP2J2 TCF21 TTC1 SNX27 LHPP FCN1 RAP1A ST18 MEIS2
SRSF5 ERLIN2 CACTIN MAPK14 IL1B ERP44 MYLK SCGB1D1 ISCA1 CASQ2 FOLR3 TTBK2 SLC16A2 GPR88 SQOR ZNF423 TNFRSF17 REXO2 PMFBP1 FBXO28 VCAM1 GNL3L DLK1 SLC2A3 LGI1
GABRG2 PGF PRKG1 DUSP7 ACYP1 ZXDC MZF1 SIRPB1 IL17RA ADAMTS12 AQR FH MYT1L GNMT MORF4L2 NANOG BTBD8 SOCS5 RABGAP1L

Decreased expression (226):
AKT1, FAT1, FUT2, HLA-DRB6, SLC67A1, HLA-DMA, GPR143, MDK, ULBP1, HTATIP2, ARNT2, TYR, CTNS, ABCA3, SEMA4F, TM7SF2, PLA1A, EFNB3, CD151, WFDC2, PTTG1IP, CIB2, DCPS, SCAMP3, SEC24B,
GCNT3, RAMP3, AGMAT, MAN2B1, STXBP1, MLANA, EGFR, MET, MUC1, IKBKB, SLAMF1, IRX5, TBC1D16, PMP2, SAV1, TMEM9B, GPX3, SLC39A8, TRAK2, HLA-DQB2, BAG1, CD226, ASAP3, PCGF2, CHST3,
NIPSNAP1, MCOLN3, SRPX, HBB, SLC35A3, SNX13, HKDC1, COASY, SGK2, SYT17, LAPTM4B, CRTAP, PRKD3, GPD2, IQCE, DMBT1, RNASE1, LAMA1, LCMT1, CCR6, CDC25B, DDX11, VAMP8, NECTIN2, LRRC36,
DLX6, H2AC13, ARPC1B, PDK3, SCGB1A1, CH25H, C3, PSMD13, FRMD4A, KIF2A, RTCA, PRSS22, BIRC3, USP20, HS3ST1, PIR, NAAA, ALOX15, MALL, TLX1, SSRP1, TPP1, USP39, ZMYND10, CSNK2A1,
SMARCA5, FAM171A1, WIF1, F13A1, ATP6V0A4, XPO6, HDAC4, BCL7A, OXCT1, H2AC14, VWF, LIG1, MRTFB, TATDN2, RSAD1, ZC2HC1C, SUMO3, PPA1, ANKRD26, FCGBP, TBL2, RAE1, IRAK4, NAPG, MAVS,
CEP250, GPD1L, LAMP3, BICDL1, PHF7, IFI30, PTGES, FGF23, CR2, CIDEA, DLG5, CIDEC, ZDHHC4, ZNF629, MKRN3, ZNF334, ACACA, ECH1, CDK16, INPP1, PANK2, VPS26A, TSPAN3, ITGB2, CD209,
C4BPA, TTLL3, CCDC170, C1QA, SQSTM1, CX3CL1, TSPAN1, PROS1, TCIRG1, KLHL25, TRAF3, ADCY1, RANBP17, CDS2, CLK2, ALX1, POLDIP2, ENO1, CTSB, AP2A2, CACNG5, MIA, NISCH, POLA2, RUNX3,
NINL, ALOX5AP, CHIA, HOXB2, LRIG1, FTL, FMO2, LIFR, RBM17, SAE1, HP, PRKAA2, TALDO1, PYGL, UXT, MYO6, WDR4, S100A3, DYNC1H1, ATP6V0E1, FKBP10, MAPKAPK2, HCLS1, ENTPD6, AP2B1,
USP11, PPP2R5A, CEP131, ACKR1, SNHG32, USP14, PADI1, S100B, KAZALD1, LPCAT3, AQP6, TRAT1, HLA-DPA1, PSAP, ANOS1, RAP1GAP, HEY1, MATN4, KIF1B, MPPE1, CS, LRRFIP2, TTC9, RAB13, NSFL1C,
ASCC1
